Retinoic acid_H4
Homo sapiens, Harmonizome dataset Tahoe Therapeutics Tahoe 100M Perturbation Atlas

Retinoic acid perturbation in H4 cell line (Tahoe Therapeutics)

Set type: drug perturbation
Association: gene-drug perturbation associations by differential expression of gene following drug perturbation
Measurement: gene expression by RNA-seq

Increased expression (100):
IGFBP3 COL6A3 HSPA5 GNPDA1 ZC3HAV1 TIMP3 HYCC1 PTCHD4 SQSTM1 SEMA3A SLC7A11 FTL HILPDA ANXA2 FTH1 AHNAK WARS1 VCL GDF15 JUN NALF1 HDAC9 ZSWIM6 FAM13A CADM1
RIGI CD55 IER3 GRB10 BZW2 CALR TENT5A PDE4D ANTXR1 ABL2 HIP1 KCNQ5 AHR KYNU FN1 ARIH1 PPP1R15A LYPD6B MYLK PMAIP1 PFKFB4 RPN2 DGKI IARS1 FLRT2
NCOA7 CD109 CTBP2 HSPA9 ADGRA3 TUBB SEMA5A UBASH3B PLEC HERC4 FAM53C NCOA3 FNIP1 FGF13 SP4 KDM4B FAM20C EGR1 C1S SH3KBP1 GNB1 IGFBP5 WLS PDIA4 INTS6
CCDC102B SLC38A1 ITPR1 UGDH RTN3 SPMIP6 ROBO1 MAP3K13 RAB7A ADIPOR2 FBXL7 AADAC ARF1 AOPEP COL12A1 FHIP1A MRTFA OASL DDIT4 PRSS23 RHEB HBP1 CFAP44 ATF3 LRRC23

Decreased expression (100):
MT2A NDRG1 GAPDH STC1 NAMPT DGKD RPS6 FNDC3B TXNIP PABPC1 AKAP12 HSP90AB1 ITGA2 RTN4 RPS2 CD44 P4HA1 ATP13A3 MSN IGF2BP3 PTPN12 SMAD3 SERPINE1 CALD1 TMSB10
ANKRD11 VEGFA VIM EGFR ANKRD12 TRIO ERRFI1 MAP4K4 KCNMA1 GBE1 ASPH DTNA ABCA1 AVL9 RFX8 NF1 ANTXR2 GOLGB1 GOLGA4 TGFBI USP34 DLG1 UBA6 AKAP9 OSMR
NPC1 ELL2 HSP90AA1 HIPK2 SBF2 COG5 CXCL8 PTPN14 SPRED1 YWHAZ GLIS3 LRRFIP1 ACBD3 PKM ZNF292 TNIP1 NPM1 HIF1A POTEF IMMP2L BIRC6 SETD5 RNF216 PRRC2C MAST4
ANKRD17 TXNRD1 RPS23 SAMD4A RPL9 PLAUR IQCJ-SCHIP1 YBX3 PDE4B P4HB ETS1 BOD1L1 TLN1 TAX1BP1 RARS1 FRMD6 TFPI ACTR2 ARHGEF12 HSPA8 NAV2 PTMA ZNF148 MYH9 TM9SF3
